Organism: Homo sapiens
Source: Enrichr library LINCS L1000 Chem Pert
Set type: genes differentially expressed after treatment with a drug or compound
Resource: https://clue.io/

Up-regulated or higher (26):
ABCC8, CBLL1, ATP5PF, SNCA, FAM234B, APEH, DYNLT1, COPS8, GPAA1, GCLC, ASRGL1, ADH5, GRID2, HTT, COL16A1, MAPRE3, C2CD5, LOC100508797, SGF29, HNRNPH2, ERG, ANK2, PTK2B, DDX31, GAR1,
SLC27A3

Down-regulated or lower (15):
RPL18, SPPL2B, PPP1R14B, BTD, SLC29A1, PLXNA1, BIRC3, FZD1, DECR2, ZNF821, PLSCR2, SSTR3, SLC22A1, PLXDC1, CD47

Set: CPC017 MCF7 24H-skf 81297 hydrobromide-10.0
